Cbl Cbl-B Dko Genotypes GSE130527 3
Mus musculus, Enrichr library RNAseq Automatic GEO Signatures Mouse

Study: GSE130527
Set type: genes differentially expressed between conditions of a GEO RNA-seq study

Up-regulated or higher (250):
a, Abcg1, Abtb2, Acod1, Acsl1, Acy1, Amotl1, Anpep, Anxa2, Apobec3, Arhgef3, Arl5c, As3mt, Ass1, BC100530, Bcar3, Birc3, Bst1, Bst2, C3, Ca13, Camp, Card11, Cav1, Cc2d2a,
Ccdc86, Ccl2, Ccl3, Ccl4, Ccl7, Ccl9, Ccr1, Ccr5, Ccrl2, Cd24a, Cd274, Cd55, Cd5l, Cd69, Cd80, Cdk6, Cgnl1, Chil3, Clec2d, Clec4e, Cmpk2, Col4a6, Coro2a, Cpa3, Csf1,
Cst7, Ctsg, Ctsk, Cxcl10, Cxcl2, Cyp2s1, Cyria, Dhx58, Dio2, Dtx3l, Ednrb, Ehd1, Elane, Epdr1, Epsti1, Eya1, F7, Fabp5, Fam20c, Fcgr1, Fcgr4, Fgfr1, Fgl2, Fgr, Flnb,
Flrt2, Flrt3, Fmnl2, Gas7, Gask1b, Gbgt1, Gbp2, Gbp3, Gbp5, Gbp7, Gm12250, Gm13394, Gm13841, GM14548, Gm8210, Gpr132, Gpr84, Gprc5b, Gpx1, Gvin2, Gvin3, Gvin4, H2-T22, H2-T24, Hilpda,
Hoxa9, Hp, Hspa1b, Htr2a, Htra1, Icam1, Ifi203, Ifi206, Ifi209, Ifi211, Ifi35, Ifi44, Ifi44l, Ifi47, Ifit1, Ifit1bl1, Ifit2, Ifit3, Igf2bp2, Igf2r, Ikbke, Il12rb2, Il1rn, Il2rg, Ina,
Irf7, Irgm1, Isg15, Isg20, Jag1, Klra1, Klra4, Lamc2, Layn, Lcn2, Lox, Lpp, Lrp12, Ltf, Ly6a2, Ly6c2, Mamdc2, Manf, Mcoln2, Met, Mlkl, Mmp14, Mov10, Mpo, Ms4a4c,
Mt2, Myof, Nadk, Ncoa4, Ndrg4, Nedd4, Neo1, Ngp, Nox1, Npas2, Npy, Nr1h3, Oaf, Oas1a, Oas1g, Oasl1, Oasl2, Odc1, Oit3, P2ry14, Padi4, Pakap, Parp12, Parp14, Pde4dip,
Pde7b, Pdgfc, Pdpn, Phf11b, Phf11d, Pianp, Pilra, Pira2, Plac8, Plbd1, Pmaip1, Ppic, Prtn3, Psme2, Pstpip2, Ptafr, Ralgds, Rgl1, Rigi, Rnf213, Rsad2, Rtp4, S100a8, S100a9, Saa3,
Samhd1, Scd1, Scd2, Sdc1, Sdc2, Sema3c, Serpinb1a, Serpinb9b, Serpine2, Slamf7, Slc15a2, Slc24a5, Slc28a2, Slc39a4, Slco3a1, Slfn2, Slfn5, Socs3, Sod2, Sp100, Spint1, Stat1, Stat2, Stom, Stx11,
Tal2, Tarm1, Tent5c, Thbs1, Timp2, Tlr2, Tmem38b, Tnf, Tnfaip3, Tnfsf10, Tnip1, Tor3a, Traf1, Trex1, Trim2, Ube2l6, Usp18, Vcan, Vegfc, Wfdc21, Xaf1, Ybx3, Zbp1, Zc3h12c, Zfp462

Down-regulated or lower (249):
2900026A02Rik, Abca9, Abcc3, Abcd2, Abhd12, Abhd14b, Abhd15, Abtb3, Acvrl1, Adap2, Adgb, Agap1, Ago4, Amigo1, Amz1, Ang, Apobec1, Apoe, Arap3, Arhgap22, Arhgap25, Arl4c, Asap3, BC037034, Bcl2,
Bcl6, C1qa, C1qb, C1qc, C5ar1, Cacna1d, Calcoco1, Camk1d, Camk2b, Cat, Cbl, Ccnd2, Ccng2, Cd163, Cd276, Cd300ld3, Cd83, Cdk5r1, Cdkn2c, Cfh, Ch25h, Chd9, Clec16a, Cmtm4, Cnbd2,
Cnot12, Cntnap1, Cracr2b, Crim1, Csad, Csnk1e, Ctdsp2, Ctla2a, Ctla2b, Ctsf, Cx3cr1, Cxcl14, Cxcr4, Cyp27a1, Dapk1, Dcakd, Dennd2c, Dlx2, Dmpk, Dmwd, Dnajb14, Dock4, Dusp6, Dusp7, E2f7,
Epas1, Eps8l1, Erdr1x, Etv5, Fbxl20, Fcgr3, Fcgrt, Fcrl2, Fgd3, Fgf11, Fosb, Gas6, Gclc, Gclm, Gdf3, Glis3, Gm20605, Gna12, Gng2, Gpr34, Gspt2, Gstm1, H1f0, Hes1, Hgsnat,
Hpgd, Hs3st3b1, Hsd17b4, Iffo1, Igf1r, Igfbp4, Il17ra, Inpp4b, Iqgap2, Irs2, Itga6, Itga8, Itga9, Itgal, Itgb3, Itgb5, Jag2, Kank2, Kcnj10, Kdm2b, Kmt5c, Lama3, Lamb2, Lgmn, Lrp5,
Lrp8, Lrrc27, Luzp1, Maf, Mafb, Maml3, Man2a2, Map1a, Map3k5, Mcam, Me3, Mex3b, Mfsd6, Mid1, Mid1-ps1, Miga1, Mlh1, Mmd, Mpeg1, Mrc1, Mtus1, Mtus2, Myo6, Nanos1, Natd1,
Nectin3, Nemp2, Niban1, Nxpe5, Olfml3, Ophn1, Id3, Otulinl, Pald1, Pcbp3, Pcbp4, Pcgf2, Pdlim4, Pdlim5, Pf4, Pgap6, Pgm2l1, Plau, Plekhg5, Plxdc2, Pomk, Ppfia4, Ppp1r9a, Ptch1, Rab3il1,
Rab6b, Rap2a, Rcbtb2, Rcsd1, Rdh10, Rftn1, Rgmb, Rnase4, Rnf144b, Rnf167, Rnf227, Rnf24, RP23-220F20.2, Rpl29, Rsrp1, Rtn4rl1, Rxra, S1pr1, Sack1h, Sbf2, Sec14l1, Selenop, Sema4c, Sephs2, Serinc5,
Sgip1, Sgms2, Sgsh, Sipa1l2, Slc25a27, Slc26a11, Slc36a2, Slc38a2, Slc40a1, Slc9a7, Slc9a9, Slco2b1, Smad1, Smad6, Smad7, Smagp, Sorbs3, Spice1, Ssh2, Sulf2, Susd3, Syne2, Tbc1d16, Tcf7l2, Tgfbr2,
Thbd, Tlr9, Tm6sf1, Tmem176b, Tmem37, Tnfsf9, Tox2, Tpbgl, Trf, Trib2, Ttc28, Ulk2, Vill, Wipi1, Ypel3, Zbtb4, Zcchc24, Zfp358, Zfp36l1, Zfp395, Zfp629, Zfp652, Zfp704, Zfp740
